Set: CPC009 HA1E 6H-BRD-K28366633-10.0
Species: Homo sapiens
Database: Enrichr library LINCS L1000 Chem Pert
Set type: genes differentially expressed after treatment with a drug or compound
Resource: https://clue.io/

Up-regulated or higher (117):
ABCA1, ACO2, ADCY2, ADCYAP1, ADH5, AKAP8L, AKAP9, AMZ2, ANAPC13, ANP32A, AOX1, AP2S1, APOE, ARHGEF6, ARMC1, ARSD, ASMTL, ASRGL1, ATG4B, ATRAID, ATRX, AURKA, BCL6, BMP8A, BSPRY,
C2CD5, CA4, CALU, CASP6, CBLL1, CCL25, CCND1, CDH3, CDHR1, CENPC, CEP104, CEP76, CFH, CHCHD7, CLCNKB, CLTB, CMAS, COPZ2, COQ8A, CPA4, CPD, CTF1, CTSS, DEFB1, DICER1,
DKFZP434A062, DOCK9, DPM2, DRD2, DVL1, DYNC2LI1, E2F2, EIF1AX, EPOR, ERG, ERLIN1, FBXL12, FBXO9, FNBP1, FOXC2, GBE1, GYS1, HACD3, HADHA, HDAC6, HDGFL3, HEMK1, HNF4G, HNRNPA3, HSP90B1,
HSPH1, IGHM, IL27RA, IMPG1, ITGA4, ITGB4, JPT2, JUN, KIF5C, KLHDC8A, MAP2K4, MELK, MPC2, NOX4, NR3C1, NREP, PGM5, PHGDH, PKP3, PLCE1, PMAIP1, PSMF1, RAD50, RASA1, RBM15B,
RITA1, SIRT3, SLC27A3, SNCA, SPICE1, TAF1A, TAFAZZIN, TMEM97, TNK2, TRIM13, UBE2C, UBE3B, UBQLN2, VWA7, WASHC3, ZC3H7B, ZNF586

Down-regulated or lower (60):
ACOT7, ACTB, AFM, AICDA, ALDH9A1, ALDOA, ALOX5, AP1M2, ARPC2, ASB1, ASB8, ASXL2, ATOX1, ATP5MG, B3GALT2, BABAM2, BBS4, C1orf54, CADM4, CALML4, CD86, CD8A, CDC42BPA, CES3, CHIC2,
CHRNB2, CHRNG, CRYZ, CTDSP2, CTRL, CTTN, CYP2C9, DAXX, DKC1, DNAJC1, DNASE1L1, DUSP3, EBAG9, EPB41L1, FBLN1, FMO2, GAP43, GPAA1, HAUS7, HROB, IL2RG, LSR, LYRM1, MAPKAPK2, MYL9,
NMT1, PAPPA2, PPP1R17, PSME2, RPA1, RPN1, TERF2IP, USP6NL, YRDC, ZNF821
